Gene set: CPC013 VCAP 24H-BRD-K48950795-10.0
Species: Homo sapiens
Database: Enrichr library LINCS L1000 Chem Pert
Set type: genes differentially expressed after treatment with a drug or compound
Resource: https://clue.io/

Up-regulated or higher (84):
ABCC6, ABI2, ACSBG1, ACTB, ADAMTS7, ADAMTS8, ADH5, ADRA2A, ADRA2B, AK2, ANGEL2, ANKRD12, APMAP, APOE, ARHGAP33, ARTN, ASB4, ASIC2, ATP2A3, ATXN2L, AURKA, BCKDK, C5, CACNB2, CALU,
CASKIN2, CCDC144A, CD47, CD81, CDC14B, CEP85, CLCNKB, CLN3, CLN5, CNPY2, CRBN, CREBBP, CTBP2, CTRB2, DNAH6, DPYSL4, DUT, EDEM3, EFCAB11, EHD2, EHMT1, EIF1AX, ENPP1, EP300, EPAS1,
EPS15, ESYT1, ETAA1, GPR137, GREM1, GRM5, HBB, HESX1, HLA-DMA, HLA-DRA, IFT81, IQGAP1, ITGA2B, ITGB5, LDHC, LIMCH1, MEST, NQO2, OR1D2, P2RY2, PKP3, PLS1, PPIL2, PPP1R14B, PRB1,
PXN, RBM48, SKIC2, SMAD3, SPAG1, SPAG7, TMCO1, TMEM230, WASHC3

Down-regulated or lower (55):
BRD4 EED GATA3 ID2 FBN1 ZSCAN12 DOK1 SRC APBA2 CMA1 CPNE3 EPS8L2 PRKACA ASAP3 PSMG1 TUBB6 FZD7 ARPC3 CYLD SLC25A46 C19orf53 SPTAN1 CDH13 EML3 ASIC3
HRH3 GOLPH3L CD33 CALM1 CROCC DKC1 CCNH MBNL2 JADE2 OR10J1 JHY CASP3 ACSL3 KDM5A RPL39L BNIP3 ZMYM2 ASGR1 CETN3 CENPC CMPK1 DCTN1 ARFIP1 FBXO11 ADAMTS6
DNAJC9 GNA11 SHB ANXA2P3 ETNK2
